# E2F1 (DataSet_03_060)

Organism: Homo sapiens
Source: KnockTF
Method: differential expression after knockdown or knockout of a transcription factor or cofactor; direction is not given

Most changed genes, in the source's order (499):
E2F1 NSUN5P1 RAET1K SUCLG2 PCDHA1 SPTBN5 FAM3C OR10H5 OR3A3 COL15A1 LRRC74A CXCL11 RNASE13 SNURF ANP32A-IT1 LHB DEFB108B ASIC1 GOLGA8G NUTM2F TSPAN12 ITGB8 C9orf152 PNMT WFDC9
TIE1 FSIP1 ABTB1 SPACA6 FGF11 GABRA3 APOBEC3C LRP2BP SPRR2D ASAH2B RPL32P3 ERBB3 SGK3 CSF3 DEFB1 TAS2R31 SNORA24 KRTAP10-5 GALNT4 CIMIP2A SLC7A5P2 PABPC1L TSHB PGF ULBP2
PKD1L2 HDAC10 CASKIN1 MAMDC4 TXNRD3 ZNF551 COA5 PCDHB4 LENG8 OR2M5 GZMH FBP1 PGGHG SNORA64 DNAJC28 SNORA20 PRKCH CDC42BPG PLEKHN1 SMPD3 C3orf52 TSACC EREG PTGS2 OR5D16
PTGDR2 NLRP11 RDH8 CCDC17 TUBA3C NCF2 TAS2R7 H2AC11 CXXC4 SPMIP9 CELF3 SEL1L2 KRTAP26-1 ARPC1A IL21R NOL12 TAF13 AP4E1 NEK7 TGM2 OR2F2 RDH5 LRRC14 VSTM5 CATSPER2
AS3MT NAB1 RTP4 GLRA3 FOXI1 DAPK1 ATL1 TSKS CIMIP6 METTL2A SNORA80E ALKBH8 H2AC4 GOLGA6L5P CBY3 NACA2 RPS6KA3 SCRT2 PCMTD2 SPINT1 LATS1 CACNG3 PLAC1 SNORA38 BARX2
ZNF692 CBX1 SOD3 CAPN14 MAPK13 PAX9 C2orf15 CMTM2 P2RX6 SOX17 MXRA8 SLC25A2 GABRE ALAS2 KCNA5 MIR330 MAB21L3 HTR1D TBX10 SPANXN3 GRIN2C ANKRD40 PCDHGB8P ZNF620 BCAR4
ENKUR KRT222 AP5M1 FRK ZNF606 FZD6 FRMD3 FAM169BP LRRC7 LRRIQ3 RNF144B CPEB3 PNLIP CYP2S1 SMAD9 CFAP61 GAGE10 EHMT2 CD53 ANKRA2 MRAP2 KCNJ2 OR4Q3 SRL HYMAI
CCL24 LPA AASDHPPT OR51D1 CFP SMC1B CYP3A5 LINC00588 POU3F1 GIMAP2 CARD17P LTB4R OR51T1 DNAJB4 ABI3 OR5AU1 OR12D2 ZNF280A PCDHGC3 CD4 POM121L10P ANGPT4 SULT1C2 GALNT9 EFCAB9
OR2A5 BAIAP3 LRRC17 MACF1 FAM120A2P CCDC121 TMCO2 GMEB2 SAMTOR CALM2 IFT70A HYCC2 SIGLEC9 LINC01550 PRNP PILRB HKDC1 DEFB136 SLAMF7 GPAM RASA2 CFAP70 GLI1 GBP3 TCP11L2
ECM2 C12orf75 LPAR4 PCDHGA12 SOAT1 PRKAA1 ZDHHC22 GRK4 LRRC14B CABP2 CLIC6 RNF217 ADORA2B SMIM14 TMEM151B ALDH8A1 MTPN KRTAP5-5 BRD9 VSTM1 DRD1 MAGEC1 TMC2 RHPN1 SOHLH2
AKR1B10 LMNB1 INHBE GAS8-AS1 KRT39 WFDC1 ZNF415 SNORA67 AWAT2 SIT1 TMEM209 PTCD2 WASH3P DTHD1 SRD5A3 RAB37 SERPINE3 TNFRSF9 SGIP1 FAM99A OR5T1 TMEM80 KRTAP10-11 MIR182 GFI1B
C1GALT1 KLK9 SAXO1 WNT3A KLRF1 GPC2 SYT4 ZAN GPR137C TTC16 TMEM43 PPP4R4 CLDN20 KRT33A KRT6C APCDD1L ZNF474 OR10P1 MEPE SPATA4 MAGEA5P MYBL1 KHDC3L MOV10L1 VAX2
PAQR6 MC1R FBXW9 VIP KRT1 FSTL1 EML3 WDR90 KRT74 LINC00323 HRH2 MAPK6 ZNF776 C1QC OOEP HERC2P4 KLRK1 HTR3E SNTG2 SHCBP1L RP1L1 OR2L2 IGSF3 MT4 PLEKHA7
SNX29 TMEM31 CCDC154 DHDH PLAU OR2T6 OR2V2 DKKL1 MATN3 BEND6 OTUD7A CACHD1 TUBGCP6 HOXB6 ARSF DISP3 MTHFR ZNF493 ZNF22 MINPP1 CEP41 CLIP3 CSRNP3 MACIR ENTREP1
H1-10-AS1 EME2 C9orf72 ZNF229 SND1-IT1 RUSC1-AS1 FGD6 GIGYF1 NEU3 HSD11B1 C1QB GGNBP1 KRTAP5-4 CNTNAP5 NBPF7P CD180 CLEC4C EXOC3L2 ZRANB3 LINC00471 SEMA6B ABCA13 SLFN14 FOXN4 DEFB121
PRR25 NLRP6 GOLGA8B OR52A1 MTMR7 ZNF514 WNT8B PROSER3 NRBP2 RIBC2 CDK3 ERC2 TM6SF2 RTP5 TCEAL6 ABCD2 PADI6 TRNT1 BMP2K PRRT3 TMEM125 SLC25A27 SOCS2 LPAR5 TTPA
LPAR2 NLRP10 MGMT TMT1B PLA2G4A ZNF121 EDA2R NCCRP1 CYTL1 NPY TMEM169 LEPR ULBP1 ATP1A3 ADH1C KCTD18 CNTD1 FFAR1 TM7SF2 ZNF837 TSPEAR-AS1 NYNRIN CD46 TTLL8 TMPRSS11B
ARSH CHTF18 NCKAP1 RP2 JUP HS6ST2 CA14 PLEKHG5 CDH4 EPS15 BEST4 IFNA21 TLX1NB TTC36 SOX14 AOX1 KNG1 OR5W2 KRTAP22-1 SULT1B1 EPB41 PPFIA4 CYP4X1 OR1B1 CD40LG
RAB38 HTR3A ZNF695 MIGA1 RICTOR ST6GALNAC2 NUP58 NGFR TMEM190 HEXA-AS1 NAPEPLD CIART GPRC6A SULT4A1 FAM107A STX11 DEFB126 SYT15 PLET1 PRR32 ANKRD33 KIFC2 TSPYL6 SLC14A2 ARL4C
ZNF767P ARL13B LPCAT2 SEMA4G METTL24 VWCE DDT RSPO4 EPHA1 KLKB1 SLC36A2 KRT85 ANKRD31 SOWAHC MICAL2 SERTM1 MYBPHL TMC4 OR2A4 PCDHA6 GNPTAB ADAMTS8 BTBD17 MSLNL
